MGS685 Murine age2mo gastroc Cmah KO v WT GSE16438
Mus musculus, Enrichr library SysMyo Muscle Gene Sets

Study: GSE16438
Set type: genes differentially expressed in disease samples or models against controls
Resource: http://sys-myo.rhcloud.com/

Up-regulated or higher (144):
- 1700088E04Rik (RIKEN cDNA 1700088E04 gene)
- 1810014B01Rik (RIKEN cDNA 1810014B01 gene)
- 4930577N17Rik (RIKEN cDNA 4930577N17 gene)
- Acsl3 (acyl-CoA synthetase long-chain family member 3)
- Adam34 (a disintegrin and metallopeptidase domain 34)
- Adamts1 (ADAM metallopeptidase with thrombospondin type 1 motif 1)
- Anxa11os (annexin A11, opposite strand)
- Arf4 (ARF GTPase 4)
- Arfgef1 (ARF guanine nucleotide exchange factor 1)
- Arl13b (ADP-ribosylation factor-like 13B)
- Arrdc2 (arrestin domain containing 2)
- Asb5 (ankyrin repeat and SOCs box-containing 5)
- Ascc3 (activating signal cointegrator 1 complex subunit 3)
- Atl2 (atlastin GTPase 2)
- Bmpr1a (bone morphogenetic protein receptor, type 1A)
- Bpnt2 (3'(2'), 5'-bisphosphate nucleotidase 2)
- Ca1 (carbonic anhydrase 1)
- Cacybp (calcyclin binding protein)
- Calm1 (calmodulin 1)
- Cars1 (cysteinyl-tRNA synthetase 1)
- Ccdc146 (coiled-coil domain containing 146)
- Ccdc82 (coiled-coil domain containing 82)
- Ccl2 (C-C motif chemokine ligand 2)
- Ccl7 (C-C motif chemokine ligand 7)
- Cdr2 (cerebellar degeneration-related 2)
- Cep20 (centrosomal protein 20)
- Cert1 (ceramide transporter 1)
- Chrna2 (cholinergic receptor nicotinic alpha 2 subunit)
- Clip1 (CAP-GLY domain containing linker protein 1)
- Cnep1r1 (CTD nuclear envelope phosphatase 1 regulatory subunit 1)
- Cul5 (cullin 5)
- Ddx10 (DEAD box helicase 10)
- Ddx24 (DEAD box helicase 24)
- Dnaja1 (DnaJ heat shock protein family (Hsp40) member A1)
- Dock4 (dedicator of cytokinesis 4)
- Dr1 (down-regulator of transcription 1)
- Eef1a2 (eukaryotic translation elongation factor 1 alpha 2)
- Eepd1 (endonuclease/exonuclease/phosphatase family domain containing 1)
- Egflam (EGF-like, fibronectin type III and laminin G domains)
- Egln1 (egl-9 family hypoxia-inducible factor 1)
- Eif2s2 (eukaryotic translation initiation factor 2 subunit 2 beta)
- Eif3a (eukaryotic translation initiation factor 3, subunit A)
- Epb41l4b (erythrocyte membrane protein band 4.1 like 4b)
- Eprs1 (glutamyl-prolyl-tRNA synthetase 1)
- Exd1 (exonuclease 3'-5' domain containing 1)
- Exoc6 (exocyst complex component 6)
- Eya4 (EYA transcriptional coactivator and phosphatase 4)
- Fam13a (family with sequence similarity 13, member A)
- Fermt2 (fermitin family member 2)
- Fgfr3 (fibroblast growth factor receptor 3)
- Gm12276
- Gm12688 (predicted gene 12688)
- Gnl3 (guanine nucleotide binding protein nucleolar 3)
- Got1 (glutamic-oxaloacetic transaminase 1, soluble)
- Gpcpd1 (glycerophosphocholine phosphodiesterase 1)
- Gprc5a (G protein-coupled receptor, family C, group 5, member A)
- Hapstr1 (HUWE1 associated protein modifying stress responses)
- Hdc (histidine decarboxylase)
- Hmox1 (heme oxygenase 1)
- Ifrd1 (interferon-related developmental regulator 1)
- Ilkap (integrin-linked kinase-associated serine/threonine phosphatase 2C)
- Ints6 (integrator complex subunit 6)
- Irf2bpl (interferon regulatory factor 2 binding protein-like)
- Itpr1 (inositol 1,4,5-trisphosphate receptor 1)
- Klf15 (Kruppel-like transcription factor 15)
- Klhl21 (kelch-like 21)
- Ky (kyphoscoliosis peptidase)
- Lsg1 (large 60S subunit nuclear export GTPase 1)
- Mapk1ip1 (mitogen-activated protein kinase 1 interacting protein 1)
- Max (Max protein)
- Mier1 (MEIR1 treanscription regulator)
- Morc2a (microrchidia 2A)
- Morn4 (MORN repeat containing 4)
- Mplkip (M-phase specific PLK1 intereacting protein)
- Mrm2 (mitochondrial rRNA methyltransferase 2)
- Ms4a6d (membrane-spanning 4-domains, subfamily A, member 6D)
- Msrb3 (methionine sulfoxide reductase B3)
- Mt1 (metallothionein 1)
- Mtmr1 (myotubularin related protein 1)
- Mzt1 (mitotic spindle organizing protein 1)
- Nampt (nicotinamide phosphoribosyltransferase)
- Ndufs4 (NADH:ubiquinone oxidoreductase core subunit S4)
- Nek6 (NIMA (never in mitosis gene a)-related expressed kinase 6)
- Nkiras1 (NFKB inhibitor interacting Ras-like protein 1)
- Myc (Myc proto-oncogene, bHLH transcription factor)
- Npc1 (NPC intracellular cholesterol transporter 1)
- Nudcd1 (NudC domain containing 1)
- Padi6 (peptidyl arginine deiminase, type VI)
- Pak1ip1 (PAK1 interacting protein 1)
- Pgm3 (phosphoglucomutase 3)
- Pak1 (p21 (RAC1) activated kinase 1)
- Pla2g7 (phospholipase A2, group VII (platelet-activating factor acetylhydrolase, plasma))
- Plekhb2 (pleckstrin homology domain containing B2)
- Popdc3 (popeye domain containing 3)
- Prdm5 (PR domain containing 5)
- Prkab2 (protein kinase, AMP-activated, beta 2 non-catalytic subunit)
- Psmd7 (proteasome (prosome, macropain) 26S subunit, non-ATPase, 7)
- Pwp2 (PWP2 periodic tryptophan protein homolog (yeast))
- Rab18 (RAB18, member RAS oncogene family)
- Rab28 (RAB28, member RAS oncogene family)
- Rasl12 (RAS-like, family 12)
- Rbm3 (RNA binding motif (RNP1, RRM) protein 3)
- Rev3l (REV3 like, DNA directed polymerase zeta catalytic subunit)
- Rgs2 (regulator of G-protein signaling 2)
- Riok3 (RIO kinase 3)
- Rock2 (Rho-associated coiled-coil containing protein kinase 2)
- Rpl11 (ribosomal protein L11)
- Rsph9 (radial spoke head 9 homolog (Chlamydomonas))
- S100a10 (S100 calcium binding protein A10 (calpactin))
- Scn4a (sodium channel, voltage-gated, type IV, alpha)
- Serpinb6a (serine (or cysteine) peptidase inhibitor, clade B, member 6a)
- Sgcg (sarcoglycan, gamma (dystrophin-associated glycoprotein))
- Slc12a2 (solute carrier family 12, member 2)
- Slc2a3 (solute carrier family 2 (facilitated glucose transporter), member 3)
- Slc43a1 (solute carrier family 43, member 1)
- Snrnp35 (small nuclear ribonucleoprotein 35 (U11/U12))
- Spag7 (sperm associated antigen 7)
- Spmip8 (sperm microtubule inner protein 8)
- Spry1 (sprouty RTK signaling antagonist 1)
- Ssc4d (scavenger receptor cysteine rich family, 4 domains)
- St3gal5 (ST3 beta-galactoside alpha-2,3-sialyltransferase 5)
- Strap (serine/threonine kinase receptor associated protein)
- Susd6 (sushi domain containing 6)
- Tdrp (testis development related protein)
- Thap12 (THAP domain containing 12)
- Timp3 (tissue inhibitor of metalloproteinase 3)
- Tmem100 (transmembrane protein 100)
- Tnfrsf23 (tumor necrosis factor receptor superfamily, member 23)
- Tppp (tubulin polymerization promoting protein)
- Traf3ip2 (TRAF3 interacting protein 2)
- Ttll7 (tubulin tyrosine ligase-like family, member 7)
- Txnip (thioredoxin interacting protein)
- Ube2q2 (ubiquitin-conjugating enzyme E2Q family member 2)
- Ubqln1 (ubiquilin 1)
- Ugdh (UDP-glucose dehydrogenase)
- Usp12 (ubiquitin specific peptidase 12)
- Vkorc1l1 (vitamin K epoxide reductase complex, subunit 1-like 1)
- Vstm2a (V-set and transmembrane domain containing 2A)
- Wsb2 (WD repeat and SOCS box-containing 2)
- Zbtb10 (zinc finger and BTB domain containing 10)
- Zdbf2 (zinc finger, DBF-type containing 2)
- Zkscan3 (zinc finger with KRAB and SCAN domains 3)
- Zrsr2-ps1 (zinc finger (CCCH type), RNA binding motif and serine/arginine rich 2, pseudogene 1)
- Zzz3 (zinc finger, ZZ domain containing 3)
